# BRD-K94012289_OSI-027_MCF10A_24_h_10_um

Organism: Homo sapiens
Source: Harmonizome dataset LINCS L1000 CMAP Signatures of Differentially Expressed Genes for Small Molecules
Set type: small molecule perturbation
Association: gene-small molecule associations by differential expression of gene following small molecule perturbation
Measurement: gene expression by L1000 assay

Increased expression (156):
GAA, PHYH, CFLAR, HLA-E, CLIC5, CTSB, AMIGO2, IGBP1, OPTN, TPP1, IRS1, MTSS1, ITPR3, SRPX, RTL8C, SAT1, H2AC25, DNASE1L1, TIMP2, CD55, FAM114A1, ANXA4, LAMP2, SULF1, LAMC2,
DUSP4, PRAF2, SOD2, LTBP3, CTSD, TSPAN31, SQSTM1, TSC22D3, LAMB2, COL6A1, BASP1, KDM3A, ATP8B1, ABCA1, LAMB3, P2RX4, CDK19, NOTCH2NLA, MLPH, ORAI3, AHNAK, TRIB1, KDM5B, TGM2, TMEM59,
IFI6, ITGBL1, MGLL, MUC1, ATP2B1, GLRX, SFXN3, EHD2, SPATA20, ADIRF, GPX4, KLF2, NOL3, FAM50A, FEZ1, MET, FN1, WDR13, ALCAM, RETREG2, CIRBP, ASMTL, VSIG4, NCOR2, AHNAK2,
CBLB, TM4SF1, MTMR11, FZD7, GDF15, VAT1, YPEL5, GPNMB, LTBP2, PAPSS2, MYO6, C1R, IDS, SERPINF1, ITGB4, SYT17, SOX4, PROS1, MDK, IGF2R, LXN, EGFR, DKK3, CAMK2N1, CAMLG,
EPAS1, SLC67A1, ABCC3, APOD, TUBA1A, ARMCX1, CCNG2, DHRS7, OSMR, TMSB15A, IFITM1, ANXA5, BNIP3L, TCEAL4, HS1BP3, DNAJB2, HMGA2, LGALS3, ZNF277, ITGAV, PBXIP1, CRIP1, CAPN1, TFPI, RPS27L,
ARL6IP5, ATP9A, PGLS, 1060P11.3, GRN, EFNA1, EGR1, FBLN1, CTSA, MAGED2, NDRG1, GDI1, P4HTM, GSN, GAS6, DCN, NOP53, ITGA3, SOS2, HBP1, DEPP1, ITGB5, EFEMP2, GUSBP3, MAFF,
TRIM8, PTX3, PPL, BTG1, POLD4, TNIP1

Decreased expression (152):
TACC3, NUSAP1, PARP2, ESPL1, CCNA2, KIF20A, PFAS, MAD2L1, CSE1L, VRK1, SNRPD1, SMC2, H2AZ1, HSPH1, MCM4, NDC1, GTSE1, MYBL2, AURKB, CKS1B, BUB1, RFC2, TRIP13, RRM2, EIF1AX,
PSAT1, LBR, MYCBP, PHGDH, CDC25A, ANP32E, SPP1, NOP56, CBFB, FANCI, STMN1, RFC3, PRIM1, SNRNP25, SNRPB, ITGAE, ICMT, CDC6, UCHL5, TUBG1, TIMELESS, TSR1, NUP107, TK1, AURKA,
SEPHS1, MOCS2, TFDP1, MCM7, SMC1A, SUV39H1, SHCBP1, HSPA4, PCNA, CYCS, MCM10, BAG2, PCLAF, CDC20, YKT6, CDK2, PRC1, EXO1, MCM2, TIPIN, DTL, GALNT3, LMNB1, C1QBP, HAT1,
RAD9A, CCNF, POLR1G, POLA2, POLR3K, USP1, RFC4, MCM5, CENPU, SPRR1A, FEN1, MELK, FGFR3, NUP85, EZH2, GGCT, ASF1B, SPC25, GBP1, RFC5, SERPINB2, OIP5, CENPN, LTF, RACGAP1,
SKP2, NXT1, CDK1, TMEM97, NCAPG2, CEP55, ZWINT, DBF4, CCT2, DHFR, GINS1, FOXM1, MAK16, HMGCS1, GINS2, PLK1, SRM, NOLC1, RANBP1, GABBR2, BIRC5, MCAM, DDIT4, NCAPG, MCM3,
PBK, HSPA14, EEF1E1, CDC7, NEMP1, TFRC, TPX2, CEACAM1, CCND2, IDI1, KIF18B, UBE2S, H2AX, TMPO, ATAD2, MCM6, RRM1, NPY, TYMS, BRCA1, CKS2, DONSON, RPA2, DSCC1, SCML1,
HMGB2, LMNB2
